Organism: Homo sapiens
Source: Enrichr library LINCS L1000 Chem Pert Consensus Sigs
Set type: genes differentially expressed after treatment with a drug or compound
Resource: https://maayanlab.cloud/sigcom-lincs/#/Download

Up-regulated or higher (246):
A2M, AADAC, ABCA8, ABCB4, ACACA, ACADVL, ACAT2, ACSL1, ADGRE5, ADH1B, AK1, AKR1B10, AKR1C1, AKR1C2, AKR1C3, ALDH3A1, AMPH, ANKRD10, ANPEP, ANXA6, ARHGEF2, ASS1, ATF4, BHLHE40, BHMT2,
BIN1, BST2, CALCA, CALHM2, CAPN2, CCDC86, CD36, CDKN1A, CEACAM5, CFH, CFI, CH25H, CKAP4, CLIP3, CMTM6, COLEC12, CPT1A, CRCT1, CRLF1, CSTB, CTNS, CTSL, CXCL6, CXCL8, DAAM2,
DBI, DHCR24, DNAJA3, DUSP4, DUSP6, EDEM1, EGR3, EIF4G1, ELOVL6, EMP1, ETNK1, ETS1, ETV1, ETV5, FABP4, FABP5, FADS1, FADS2, FASN, FBLN1, FCER1A, FDFT1, FGFR1, FIS1, FMOD,
FOSL1, FSTL1, FUT8, FXYD5, FZD10, G0S2, G6PD, GABRE, GAL, GAREM1, GCLM, GCNT3, GDF15, GEM, GNAI1, GOLM1, GOLT1B, GPX2, GSTA4, GSTT1, HACD3, HLA-C, HMGCR, HMGCS1, HNRNPAB,
HOXA10, HOXB2, HPGD, HYOU1, IDI1, IER3, IFI16, IFITM2, IFITM3, IGFBP2, IGFBP4, IL1R1, INHBE, INPP1, INSIG1, IRAK1, ITGB5, ITGBL1, KDELR3, KIAA0930, KLF4, KLK6, KRT1, KRT23, LDLR,
LGALS3BP, LGALS8, LGR5, LIF, LIMA1, LPAR1, LPCAT1, LRP10, LRRC59, LSS, LTBR, LY6E, MAGED1, MAPK13, ME1, MFAP2, MFAP4, MGLL, MICU2, MID1IP1, MLPH, MMP1, MMP2, MPZ, MSX1,
MUC5B, MYOF, NID1, NIT1, NPTX2, NQO1, NRN1, NSDHL, PDGFD, PGD, PHLDA1, PHLDA2, PKM, PLA2G2A, PLAC8, PLPP3, PLXND1, PMP22, PNP, PPARG, PPIC, PRDX2, PROCR, PUF60, PYCR1,
RAB5IF, RAD23B, RTN1, RUNX1, S100A11, S100A4, S100P, SASH1, SCD, SDHA, SERPINB3, SERPINB4, SERPING1, SETBP1, SHMT2, SHOX2, SLC16A6, SLC2A6, SLC7A1, SLC7A11, SLIT2, SLURP1, SNX7, SOX9, SPATS2L,
SPINK1, SPINK5, SPON1, SPON2, SPP1, SPRY1, SPRY2, SQLE, SRD5A1, SST, STC2, STEAP1, STMN2, STX1A, SUPV3L1, TAC1, TCTA, TENT4A, TFF3, TFPI, TGFBI, TGM2, TIMM17A, TMEM165, TMEM176B,
TMEM97, TNFRSF1A, TNFRSF21, TPI1, TPPP3, TRIB3, TRPV2, TSPAN8, TSPO, TTN, TUBB3, TUBB4B, TUBB6, TXN, TXNRD1, UGDH, VPS72, WNT5A, WSB2, ZCCHC24, ZDHHC13

Down-regulated or lower (241):
RGS4, GADD45A, POSTN, HLTF, P2RY13, TAGLN, ADAT1, DAAM1, ARHGAP5, GLIPR1, ZNF586, GFAP, DKK1, FST, HSD11B2, SFRP1, MCAM, TSPYL5, GPRC5B, FUBP1, RASSF2, CCNA2, NPC2, STAG3, SSX2IP,
ABLIM1, FOLR1, ADAMDEC1, BAMBI, DEPP1, BIRC3, LBH, KCNJ16, LEFTY1, HMGB2, LY75, ICOS, ARHGAP29, DKK3, CPVL, LRRN3, CAV2, MGAM, SLC3A1, PODXL, UBR7, ADM, PTTG1, NDRG1, NLRP2,
CSGALNACT1, PADI2, WWC1, F2R, GADD45B, RNASET2, EDNRA, CAV1, TIMM22, PDGFC, PARP2, IL18, PNMA8A, NOTCH1, CEP68, SORL1, CYBB, FILIP1L, MAP7, MMP9, CCNB2, EFEMP1, TNFSF10, AHCY, HBZ,
HSD17B8, LTBP1, QDPR, MT1F, LTA4H, RUBCNL, TSPAN12, BBOX1, GJA1, JAG1, PDE8B, MFAP3L, BLNK, EPHA4, EVI2A, HERC5, SLC2A5, CRYAB, GLDC, SCN3A, NDUFB5, ICAM2, SELL, TMT1A, COQ8A,
THBS1, CBR3, TSHR, TFDP2, BPHL, SAT1, EAPP, METTL5, PCP4, RPS26, PTPRK, CLU, PAN2, MATN2, MT1X, LXN, GRB7, SMS, TSPYL4, DAXX, OARD1, COL10A1, CNN3, TCEAL2, FEZ1,
CDC20, ALDH6A1, MT1HL1, EPB41L4B, ID4, RASGRP1, MYLK, TENT5C, LZTS3, F3, SLC1A1, CDKN3, PABPC4, GBP1, NFIB, CNN1, PEG10, SIRT5, ZYX, EIF3H, KRT81, PDE4B, RELB, FXR1, ADD2,
CARMIL1, CXCL9, HACD2, MAMLD1, EFNA1, SYNE2, MT1G, TREM1, GALC, GZMK, NR1D2, CCDC85B, CALD1, UBE2C, BCL2A1, CXADR, EIF2S3, PDCD4, GMNN, PRKCI, ARHGAP15, SOD2, RNASE6, ACTA2, KRT7,
COL11A1, PECR, SPIB, TRMT112, TSPAN13, PLS3, GATM, MYBL1, MRPS16, TEK, FYB1, FABP7, ZBTB10, GPM6A, TPM1, RSL1D1, DIPK1A, VTCN1, DSG2, PPT1, MARCKS, ID1, CLDN8, GAP43, JAM2,
CCN1, SPINT2, EHD1, PDZK1IP1, FAM107A, TUFT1, CSRP2, TMEM14B, LAMP3, SETD6, MT1H, KRT5, CX3CL1, PJA2, EXOSC4, CD44, ARL6IP1, PIK3IP1, PDP1, PELI1, SIRPA, ACTG2, HMMR, MT1E, NEBL,
CTSV, NAP1L1, EPCAM, CADM1, NEDD9, KLHL21, EBAG9, CHN1, SNRPD2, GPM6B, RRS1, EPHA3, ID3, CD4, TACC3, SAMD4A

Set: AT-7867
